Organism: Homo sapiens
Source: Enrichr library LINCS L1000 Chem Pert
Set type: genes differentially expressed after treatment with a drug or compound
Resource: https://clue.io/

Up-regulated or higher (22):
ALDOB, AP3S2, C19orf53, C6orf62, CCDC25, CPNE3, CYLD, DAXX, DSG2, GABRP, GAP43, GNAI3, ITGA5, ITGA6, KRT31, MSX1, NR3C1, PLXND1, PYGL, RETREG2, SCYL3, TPI1

Down-regulated or lower (59):
ATP6V1D AKT1 HLA-DMA ENDOU ATXN2L FAM149B1 HFE HCN2 PRAMEF11 EHMT1 NALF1 DNMT1 SOS2 EPHA3 H2AC16 GTF3C2 HSD17B11 BHLHE40 CDC40 CDKN2D MTERF3 POU4F2 PRLH PRAF2 LINC01565
FAM153A CSF2RA COMMD8 LDB3 IL4R DICER1 PIK3R4 AMACR CACNB1 DBH SH3BP5 GRB10 GATA3 DKK3 CD44 PLS1 DDX3X SMNDC1 H3C8 ARHGAP19 APPBP2 XBP1 IFNA14 UBE3C EIF3B
PUF60 CARMIL1 ATP6V0A1 MTCL1 GYS1 BCR CALU CACNA1I CDH3

Set: CPC014 A375 6H-axon1408-10.0
